# Ethanol-3000 mg/kg in Saline-Rat-Kidney-1d

Organism: Rattus norvegicus
Source: Enrichr library DrugMatrix
Set type: genes differentially expressed in rat or human cells and tissues after a compound
Resource: https://ntp.niehs.nih.gov/drugmatrix/

Up-regulated or higher (307):
Rai14, Ghdc, Yrdc, Sert1, Psmb3, Slc9a3, Ran, Cope, Ppp1ca, Pdcd6ip, Rpl39, Glrx3, Nop10, Hspe1, Mrps23, Pabir1, Pfdn1, Fcgrt, Mrpl53, Polr2f, Mgmt, Pc, Ctsh, Aldh6a1, Eif4e,
Atp5f1a, Jmjd1c, Smim26, Lage3, Dhdds, Eif2s2, Nfe2l2, G0s2, Sult1c2a, Rexo2, Serf2, Park7, Rida, Gsta3, Smad5, Mrpl41, Pitrm1, Mien1, Dao, Retreg1, Farsb, Acadl, RGD1563521, Fbxo9, Tmem208,
Psph, C5h1orf210, Arl6ip5, G3bp2, Rab5if, As3mt, Nit2, Nptxr, Ubl3, Mcrip2, LOC690109, Tarbp2, S100a4, Sorbs1, Bbs2, Capn15, Sar1b, Snx2, Yipf1, Stmn1, Chpt1, Ciao2a, Nptn, Cdk1, Samm50,
Cltrn, Pklr, Psmb4, Umod, Uqcc2, Dusp7, Cisd1, Mat2b, Trappc5, Urm1, Glyatl2, Rtcb, Rps6, Col4a5, Gnpnat1, Ndufv2, Rps7-ps20, Commd6, L3hypdh, Aadat, Calml4, Skic8, Atp5mc1, Atp6v1f, Pfdn5,
Suclg1, Hdip1, Cstb, Btf3, Pah, Mgp, Plaat3, Asic3, UGT1A6, Timm10, Tmem205, Wfdc2, Atg12, Ndufs6, Thap4, Mrps5, Rpl13a, Auh, Nubp1, Cct2, Fahd2a, Ugp2, Memo1, Rps17, Cox7b,
Med21, Txndc12, Snrnp27, Mpc1, Dph3, Washc3, Tbc1d10a, Psma3l, Irak2, Prelid1, Dusp11, Mif, Coq3, Tpm2, Tpd52l2, Pex39, S100a16, Bcl7c, Tprkb, Ifrd1, Dnajc15, Rbis, Emc3, Rps10, Id2,
Hmgb1, Katnbl1, Cxcl12, Brox, Hopx, Spcs3, Pef1, Chst10, Pop5, Tpt1, Mgat3, Uqcrh, Nrep, Eif3h, Tceal8, Ankrd13c, Atp1b1, Lyz2, Col6a3, Fabp4, Rhoc, Akap4, Prdx1, Tm9sf2, Lsm5,
Rab11a, Mrpl32, Aspa, Bdh2, Echdc2, Dennd6a, Trappc6a, Churc1, Rpl23, Ibsp, Gsta2, Hsd17b10, Rps19, Ubxn6, C5h1orf174, Rpl32, Tagln2, Mrpl21, Rilpl2, Grpel1, Mrpl9, Popdc2, Selenof, Rpl35a, LOC685548,
Timm8a1, Lypla1, Gbe1, Sub1, Ncbp1, Son, Slc25a4, Glod5, Amfr, Trpm7, Cmbl, Faap24, Ldhal1, Nlgn2, Rmdn1, Ltap1, Bola1, Spp2, Ythdf3, Rpsa, Eif4a1, Cmtr1, Pdcd2, Anxa1, Uqcrc2,
Tmem223, Apoo, Apoa1, Hnrnpm, Inmt, Dnaja2, Krcc1, Tbca, Stn1, Erlin1, Psma2, Enpep, Pnpt1, Rreb1, Vps25, Selenop, Slc22a1, Rnpc3, Atp6v0b, Nudt7, Zbed3, Vegfa, Gadd45gip1, Cic, Ube2v2,
Glul, Rps20, Tgoln2, Hif1a, Ndufb8, Prph, Diaph1, LOC302085, Cdc50a, Emc2, Rps5, Hspa8, Lamtor2, Rbp1, Kdelr2, Uba3, Luc7l2, Brk1, Txn1, Selenoh, B3galnt1, Grhpr, Cnot10, Hadhb, Comt,
Sertad1, Ywhae, Hao2, Myh11, Vps29, Ndufs2, Ccdc126, Eef1b2, Mrps7, Napa, Zfp746, Acaa2, Clta, Fmc1, Chrac1, Slc2a5, Gchfr, Nme2, Taf11, Cfap20, Wtap, Pgcka1, Lactb2, Psmc2, Amacr,
Ldaf1, Ldha, Tacr1, Rbm3, Tmed7, Pacc1, Defb1

Down-regulated or lower (293):
Oxa1l, Zfp36l1, Atp5f1d, Sf3b2, Cfl1, Slc37a4, Gstt3, Slc4a4, Dusp3, Enpp1, Slc7a7, Pkig, Sumo3, Vdac2, Tmlhe, Sgta, Cyb5a, Dstn, Anpep, Sostdc1, Nit1, Slc25a10, Eif4g2, Scnm1, Dpp7,
Psma1, Ddc, Cth, Ap2m1, Gspt1, Tns1, Acyp1, Dio1, Larp4b, Rhot1, Srsf5, Rps11, Osgin1, Trim2, Hmgn1, Kdelr1, Cuta, Slc17a5, Plpp3, Eci3, Tuba1b, Akr7a3, Hcfc1r1, Ivns1abp, Ces1c,
Rhcg, Wbp2, Psmd3, Igfbp5, Ube2b, Idh3g, Dpys, C13h1orf115, Ca3, Rheb, Tst, Acss2, Rbm8a, Anp32a, Trim28, Adora3, Tmem50a, Rufy3, Pyroxd2, Akr1a1, Retsat, Wdfy1, Taldo1, Skap2, Slc22a12,
Eif5, Plau, Clp1, Sdhb, Etnk1, Stard7, Adam15, Phb2, Slc22a2, Pnpla2, Tspan3, Tcp1, Tatdn2, Rtl8a, Eps8, Plpp2, Bsg, Canx, Rbpms2, Med25, Slc27a2, Plcg1, Tle5, Cops6, Fbl,
Tmed10, Atp5po, Ciapin1, Ndufb10, Sdhd, Psmc5, Rps15, Gars1, Atrnl1, Erp29, Gstp1, Bex3, Atp5mc2, Msrb1, Wdr83os, Pccb, Ptpn11, Grn, Fads1, Tsen34, Alad, Sptbn1, Plekhb2, Cd63, Hsbp1,
Slc19a1, Coa5, Ltbp4, Fh, Mbd3, Rap1gap, Tollip, Cbs, Snx5, Pgk1, Copz1, Rraga, Pcyt1a, Odc1, Arid2, Espn, Cox14, Rnf10, Mrfap1, Mpst, Minpp1, Tjp1, Rab11b, Cryab, Bzw1,
Slc3a1, Atp5mc3, Sptlc1, Lgals3bp, Plbd2, Calm2, Cndp1, Ggh, Nisch, RT1-Da, Fbln5, Sypl1, Slc48a1, Myadm, Iah1, Ctbp1, Lamp1, Kiaa1191, Fmo1, Manba, Psat1, Tmed9, Dcn, Hadh, Acox1,
Rack1, Ubqln1, Fbxw11, Hipk1, Ndufs7, Slc25a3, Pgrmc1, Cbx6, Palm2akap2, Sft2d2, Rnf5, Tff3, Cox5a, Snx3, Gatm, Ndufa3, Rad23b, Upb1, Immt, Mtch2, Cisd3, Myh9, Ndufaf8, Tln1, Calm3,
Cxxc5, Ccdc47, Pck1, Anapc5, Copb2, Tmem176a, Atp6v1a, Uso1, Xylb, Ddx6, Crtap, Mrps12, Acp5, Fahd1, Mpnd, Nedd4, Klf9, C1qbp, Cyp2e1, Adi1, Tmem51, Hk1, Depp1, Btbd2, Rab29,
Agxt2, Pttg1ip, Galnt11, Mllt6, Nherf1, Acy1, Pgap6, Epcam, Slc3a2, Ppp1cc, Fth1, Igsf11, Atp5pb, Slc6a18, Smpd1, Tsc22d1, Bri3, Bkgd, Hmgn3, Atp6ap2, Mpp1, Aspg, Slc22a18, Pnp, Xpo7,
Lrp2, Ethe1, Serp1, Gadd45a, Cnpy3, Cd74, Camk2n1, Osbpl9, Bckdk, Psmg1, Lrpap1, Bcr, Mrps16, Abhd14b, Acsm2, Thada, Txnip, Csde1, Rnpep, Ctdsp1, Snw1, Cyp4a8, Ahcy, Fbxw5, Anp32e,
RGD1561181, Ppp2r1b, Sparc, Mgst1, Rpl10a, Lypla2, Haao, Tubb4b, Dnpep, RGD1564906, Zfp469, Ndel1, Fxyd2, Tceal9, Rps3a, Gclc, Pgam1, Adprs
